# CPC013 ASC 24H-hy-10161-10.0

Organism: Homo sapiens
Source: Enrichr library LINCS L1000 Chem Pert
Set type: genes differentially expressed after treatment with a drug or compound
Resource: https://clue.io/

Up-regulated or higher (5):
- CAPN1 (calpain 1)
- HUS1 (HUS1 checkpoint clamp component)
- FMO5 (flavin containing dimethylaniline monoxygenase 5)
- CYP1A2 (cytochrome P450 family 1 subfamily A member 2)
- ZXDB (zinc finger X-linked duplicated B)

Down-regulated or lower (11):
ARPC2, ASS1, CCL5, CHMP6, COL11A2, EIF2B3, ERAL1, GADD45B, HFE, NOP14-AS1, SLC5A6
